Organism: Homo sapiens
Source: Enrichr library LINCS L1000 Chem Pert
Set type: genes differentially expressed after treatment with a drug or compound
Resource: https://clue.io/

Up-regulated or higher (53):
EFNB2, FHL1, TENT5A, UCHL1, IGKV1-5, SQSTM1, WLS, SPINK2, CD81, FOXO1, RPS6KA2, TBX2, QPCT, MME, ODC1, RARRES1, ASCL1, CERK, CD52, CIRBP, GPNMB, SFTPB, MSN, HNRNPH1, GABARAPL1,
MAF, SCGB1A1, SFTPA2, CXCL13, BCL7B, WASHC4, STXBP1, IFI6, NPC2, NEFH, CCDC92, AMFR, TUBA1A, SCPEP1, LGMN, DUSP10, LUM, CPS1, ZSCAN18, CES1, FEZ2, RPA3, TLE4, CHGB, TNKS2,
CAV2, FUCA1, ID2

Down-regulated or lower (52):
ALDH1A1, ATP11B, BDH1, CA12, CAMK2N1, CD24, CEACAM1, CFLAR, CLC, COCH, COL15A1, CRYZ, DKK1, DLK1, EFHD1, ELP1, EXOSC4, F5, GCH1, HBB, HMGCS1, HMGCS2, HMOX1, HSPB1, IL1R2,
INHBB, KAZN, KDELR2, KRT23, LAMB1, MAPK13, MUC16, MUC5B, MYO5C, NR1H2, OLFML3, PGM1, PKP4, PLXNC1, POLE2, PTGER3, PTPN3, PXMP2, RAPGEF5, S100P, SLC2A10, SLCO4A1, SORBS3, SPP1, SPRY1,
TF, TIMM9

Set: LJP008 HEPG2 24H-(+)-JQ1-1.11
